Organism: Homo sapiens
Source: Enrichr library LINCS L1000 Chem Pert
Set type: genes differentially expressed after treatment with a drug or compound
Resource: https://clue.io/

Up-regulated or higher (78):
- IFT81 (intraflagellar transport 81)
- BRD3OS (BRD3 opposite strand)
- GAP43 (growth associated protein 43)
- IGHMBP2 (immunoglobulin mu DNA binding protein 2)
- SNHG20 (small nucleolar RNA host gene 20)
- EDEM1 (ER degradation enhancing alpha-mannosidase like protein 1)
- NCR3 (natural cytotoxicity triggering receptor 3)
- NPM1 (nucleophosmin 1)
- TMEM94 (transmembrane protein 94)
- NPM3 (nucleophosmin/nucleoplasmin 3)
- EP300 (EP300 lysine acetyltransferase)
- NOS2 (nitric oxide synthase 2)
- DDX4 (DEAD-box helicase 4)
- FZD1 (frizzled class receptor 1)
- LILRB3 (leukocyte immunoglobulin like receptor B3)
- PRKG1 (protein kinase cGMP-dependent 1)
- NTRK2 (neurotrophic receptor tyrosine kinase 2)
- HAX1 (HCLS1 associated protein X-1)
- TESK1 (testis associated actin remodelling kinase 1)
- GPER1 (G protein-coupled estrogen receptor 1)
- NPHS1 (NPHS1 adhesion molecule, nephrin)
- MBNL2 (muscleblind like splicing regulator 2)
- NR2E3 (nuclear receptor subfamily 2 group E member 3)
- GPATCH8 (G-patch domain containing 8)
- PTK2B (protein tyrosine kinase 2 beta)
- HUS1 (HUS1 checkpoint clamp component)
- PVALB (parvalbumin)
- ARHGAP15 (Rho GTPase activating protein 15)
- MTMR7 (myotubularin related protein 7)
- ACAA2 (acetyl-CoA acyltransferase 2)
- HBB (hemoglobin subunit beta)
- CASKIN2 (CASK interacting protein 2)
- TBC1D1 (TBC1 domain family member 1)
- INVS (inversin)
- ZWINT (ZW10 interacting kinetochore protein)
- ARID4B (AT-rich interaction domain 4B)
- FCER2 (Fc epsilon receptor II)
- PTPN22 (protein tyrosine phosphatase non-receptor type 22)
- DTL (denticleless E3 ubiquitin protein ligase adapter)
- B9D2 (B9 domain containing 2)
- MBD3 (methyl-CpG binding domain protein 3)
- KDM4A (lysine demethylase 4A)
- MT1G (metallothionein 1G)
- TOX4 (TOX high mobility group box family member 4)
- RNF34 (ring finger protein 34)
- IER3IP1 (immediate early response 3 interacting protein 1)
- ANKRD12 (ankyrin repeat domain 12)
- NBR1 (NBR1 autophagy cargo receptor)
- SIRT3 (sirtuin 3)
- PPIC (peptidylprolyl isomerase C)
- ABCC8 (ATP binding cassette subfamily C member 8)
- CD81 (CD81 molecule)
- MEIS3P1 (Meis homeobox 3 pseudogene 1)
- MAP2K2 (mitogen-activated protein kinase kinase 2)
- FOXM1 (forkhead box M1)
- KAT8 (lysine acetyltransferase 8)
- ART3 (ADP-ribosyltransferase 3 (inactive))
- NRG1 (neuregulin 1)
- PRPF4 (pre-mRNA splicing tri-snRNP complex factor PRPF4)
- ADAMTS8 (ADAM metallopeptidase with thrombospondin type 1 motif 8)
- SPATA6 (spermatogenesis associated 6)
- MARS1 (methionyl-tRNA synthetase 1)
- DBI (diazepam binding inhibitor, acyl-CoA binding protein)
- SHTN1 (shootin 1)
- UTP25 (UTP25 small subunit processome component)
- EXT1 (exostosin glycosyltransferase 1)
- GNAT1 (G protein subunit alpha transducin 1)
- ANGEL2 (angel homolog 2)
- INHBE (inhibin subunit beta E)
- NPHS2 (NPHS2 stomatin family member, podocin)
- CTTN (cortactin)
- L1CAM (L1 cell adhesion molecule)
- IGF1R (insulin like growth factor 1 receptor)
- ZNF10 (zinc finger protein 10)
- FASTKD5 (FASTK mitochondrial RNA regulator 5)
- HHLA1 (HHLA1 neighbor of OC90)
- PRR5 (proline rich 5)
- VAMP3 (vesicle associated membrane protein 3)

Down-regulated or lower (90):
- KAZALD1 (Kazal type serine peptidase inhibitor domain 1)
- EIF1AX (eukaryotic translation initiation factor 1A X-linked)
- DPM3 (dolichyl-phosphate mannosyltransferase subunit 3, regulatory)
- NTRK2 (neurotrophic receptor tyrosine kinase 2)
- CIB2 (calcium and integrin binding family member 2)
- RETREG2 (reticulophagy regulator family member 2)
- PPP1R14B (protein phosphatase 1 regulatory inhibitor subunit 14B)
- BLOC1S1 (biogenesis of lysosomal organelles complex 1 subunit 1)
- ITCH (itchy E3 ubiquitin protein ligase)
- AP1S1 (adaptor related protein complex 1 subunit sigma 1)
- HTR3A (5-hydroxytryptamine receptor 3A)
- HHEX (hematopoietically expressed homeobox)
- AGL (amylo-alpha-1,6-glucosidase and 4-alpha-glucanotransferase)
- GTSE1 (G2 and S-phase expressed 1)
- ESS2 (ess-2 spliceosome associated protein)
- APBB2 (amyloid beta precursor protein binding family B member 2)
- ARSD (arylsulfatase D)
- GPRASP3 (G protein-coupled receptor associated sorting protein family member 3)
- POLR3F (RNA polymerase III subunit F)
- RRN3 (RNA polymerase I transcription factor RRN3)
- LHCGR (luteinizing hormone/choriogonadotropin receptor)
- SLC22A1 (solute carrier family 22 member 1)
- EHD1 (EH domain containing 1)
- BICD2 (BICD cargo adaptor 2)
- PTK2B (protein tyrosine kinase 2 beta)
- SSTR3 (somatostatin receptor 3)
- CAPN10 (calpain 10)
- DHRS2 (dehydrogenase/reductase 2)
- SLC38A6 (solute carrier family 38 member 6)
- RPL18 (ribosomal protein L18)
- RFPL2 (ret finger protein like 2)
- TLK2 (tousled like kinase 2)
- SLC30A10 (solute carrier family 30 member 10)
- H4C4 (H4 clustered histone 4)
- HBS1L (HBS1 like translational GTPase)
- ALPK3 (alpha kinase 3)
- EID1 (EP300 interacting inhibitor of differentiation 1)
- HESX1 (HESX homeobox 1)
- ATXN7L1 (ataxin 7 like 1)
- EHMT1 (euchromatic histone lysine methyltransferase 1)
- PRB1 (proline rich protein BstNI subfamily 1)
- SLC3A2 (solute carrier family 3 member 2)
- FAM120A (family with sequence similarity 120 member A)
- SPPL2B (signal peptide peptidase like 2B)
- OGFRL1 (opioid growth factor receptor like 1)
- PTGS1 (prostaglandin-endoperoxide synthase 1)
- KIR3DL1 (killer cell immunoglobulin like receptor, three Ig domains and long cytoplasmic tail 1)
- PGAM1 (phosphoglycerate mutase 1)
- DHRS9 (dehydrogenase/reductase 9)
- CMC2 (C-X9-C motif containing 2)
- CEP131 (centrosomal protein 131)
- RNASEH2A (ribonuclease H2 subunit A)
- CD4 (CD4 molecule)
- SPINK2 (serine peptidase inhibitor Kazal type 2)
- PLP1 (proteolipid protein 1)
- DPT (dermatopontin)
- PLXNA1 (plexin A1)
- PODXL (podocalyxin like)
- NALF2 (NALCN channel auxiliary factor 2)
- C6orf62 (chromosome 6 open reading frame 62)
- DBR1 (debranching RNA lariats 1)
- DNAH17 (dynein axonemal heavy chain 17)
- IMPDH1 (inosine monophosphate dehydrogenase 1)
- CRY2 (cryptochrome circadian regulator 2)
- RPL31 (ribosomal protein L31)
- SMARCA4 (SWI/SNF related BAF chromatin remodeling complex subunit ATPase 4)
- CLDN18 (claudin 18)
- NRSN2 (neurensin 2)
- FMO2 (flavin containing dimethylaniline monoxygenase 2)
- SIKE1 (suppressor of IKBKE 1)
- RFX1 (regulatory factor X1)
- FUBP1 (far upstream element binding protein 1)
- B4GALT1 (beta-1,4-galactosyltransferase 1)
- RPP38 (ribonuclease P/MRP subunit p38)
- ARHGAP22 (Rho GTPase activating protein 22)
- ALMS1 (ALMS1 centrosome and basal body associated protein)
- BACE2 (beta-secretase 2)
- PSMC6 (proteasome 26S subunit, ATPase 6)
- HCG4 (HLA complex group 4)
- SLC38A7 (solute carrier family 38 member 7)
- SIRT5 (sirtuin 5)
- CLCN7 (Cl-/H+ antiporter 7)
- PLXDC1 (plexin domain containing 1)
- CBLB (Cbl proto-oncogene B)
- SERPINB3 (serpin family B member 3)
- BBS7 (Bardet-Biedl syndrome 7)
- GOLGA1 (golgin A1)
- BLNK (B cell linker)
- ADM (adrenomedullin)
- DPYD (dihydropyrimidine dehydrogenase)

Set: CPC006 SNGM 6H-quinine hemisulfate salt monohydrate-10.0
